Organism: Homo sapiens
Source: Enrichr library LINCS L1000 Chem Pert
Set type: genes differentially expressed after treatment with a drug or compound
Resource: https://clue.io/

Up-regulated or higher (38):
- IGFBP2 (insulin like growth factor binding protein 2)
- BEX3 (brain expressed X-linked 3)
- CHST2 (carbohydrate sulfotransferase 2)
- PHGDH (phosphoglycerate dehydrogenase)
- CBS (cystathionine beta-synthase)
- MCF2L (MCF.2 cell line derived transforming sequence like)
- PPP1R15A (protein phosphatase 1 regulatory subunit 15A)
- CREB1 (cAMP responsive element binding protein 1)
- SHMT2 (serine hydroxymethyltransferase 2)
- UCHL1 (ubiquitin C-terminal hydrolase L1)
- MARCHF6 (membrane associated ring-CH-type finger 6)
- ATF4 (activating transcription factor 4)
- NNT (nicotinamide nucleotide transhydrogenase)
- EIF1 (eukaryotic translation initiation factor 1)
- ALDH3A1 (aldehyde dehydrogenase 3 family member A1)
- ALDH2 (aldehyde dehydrogenase 2 family member)
- SORBS3 (sorbin and SH3 domain containing 3)
- SPRY1 (sprouty RTK signaling antagonist 1)
- IGFBP6 (insulin like growth factor binding protein 6)
- GPX3 (glutathione peroxidase 3)
- TSC22D3 (TSC22 domain family member 3)
- AARS1 (alanyl-tRNA synthetase 1)
- ITGA5 (integrin subunit alpha 5)
- IRS2 (insulin receptor substrate 2)
- SLC3A2 (solute carrier family 3 member 2)
- CYP1B1 (cytochrome P450 family 1 subfamily B member 1)
- CHAC1 (ChaC glutathione specific gamma-glutamylcyclotransferase 1)
- NPY (neuropeptide Y)
- ASNS (asparagine synthetase (glutamine-hydrolyzing))
- FOLR1 (folate receptor alpha)
- AKR1B1 (aldo-keto reductase family 1 member B)
- HSD17B11 (hydroxysteroid 17-beta dehydrogenase 11)
- PCP4 (Purkinje cell protein 4)
- CHI3L1 (chitinase 3 like 1)
- TMEM158 (transmembrane protein 158)
- C2CD2 (C2 calcium dependent domain containing 2)
- RETREG1 (reticulophagy regulator 1)
- TNNC1 (troponin C1, slow skeletal and cardiac type)

Down-regulated or lower (48):
CD24, CPA3, CPB1, CXCL13, ENC1, ENPP2, FGFR3, FLRT2, GLI2, GZMB, HAT1, HES1, HLA-DRA, HSP90AA1, HSPA1A, HSPA6, IGFBP5, IGHM, IGL, JCHAIN, KCTD12, KHDC4, KIT, LYPLA1, LYZ,
MAF, MARCKS, MKNK1, MSH6, NFIB, PEG3, PLOD2, PRSS3, RIDA, S100A7, S100A8, S100A9, S100P, SERPINA5, SERPINB5, SERPINE2, SFRP1, SPARC, STOM, TCTN1, TMEM97, UAP1, VCAN

Gene list: LJP008 HCC515 24H-MK-1775-0.12
